Organism: Homo sapiens
Source: Enrichr library L1000 Kinase and GPCR Perturbations
Set type: genes differentially expressed after knockdown, knockout, mutation or overexpression of the named gene
Resource: https://clue.io/

Up-regulated or higher (300):
AAK1, ABCA11P, ACOT11, ACOXL, ADARB1, ADARB2, ADCY1, ADCY9, AGK, ALX3, ANK2, ANKRD26, ANO2, ANP32CP, ARHGEF10, ARVCF, ASMT, ASXL1, ATP1B4, AVPR1A, BOK, BRD3, BTBD18, C1orf159, C2orf68,
C3orf36, C8orf44, CACFD1, CACNA1G, CBLB, CCDC25, CCDC51, CCDC85C, CCR9, CD6, CDK13, CDKL5, CDX2, CEP162, CEP41, CFTR, CHRNA6, COBLL1, COPS7B, COX10, COX8A, CPSF6, CRYBA4, CRYGC, CTIF,
CWC25, DAGLA, DCAF4, DDX27, DENND1A, DGCR8, DNAI4, DOCK1, DOLK, DPP6, DVL3, DZIP1, E2F4, EGF, EIF2S2, EPCAM, EPHA3, EPHA5, EPS15L1, ERP44, EXOSC1, FABP2, FBXL18, FEZF2, FKTN,
FLT4, FOXB1, FOXD3, FRMD4B, FZD3, FZD9, GABARAPL3, GABRA4, GDNF, GPATCH4, GPR45, GPR50, GRAP, GRIA4, GRID2, GRIP1, GTF3C4, HEATR1, HES2, HIF3A, HIP1R, HNRNPA3, HSPA4, HTR1A, ID2B,
IFNA6, IGH, IGLV6-57, IL12RB1, IL21R, IL36R, ILF3, INTS9, IQCK, IRGQ, ITSN1, JAK3, JUN, KATNB1, KATNBL1, KCNAB1, KERA, KIAA1661, KIF17, KIF25-AS1, KLHL35, KPNA3, KREMEN2, LAMB4, LARP1,
LARS2, LIMK2, LINC01963, LOC100130741, LOC100131532, LOC100131825, LOC100287387, LOC100506571, LOC100508797, LOC202181, LOC441204, LOC646934, LRIT1, LRP1B, LRRTM4, MAGIX, MAMLD1, MAP3K7, MAPK4, MAPK9, MAU2, MC5R, MCM4, MEAK7, METTL2B,
MGAT5, MIF, MINAR1, MLXIP, MOCS3, MON1B, MTMR8, MTOR, MUSK, MYBBP1A, MYCT1, MYH8, MYL4, MYOG, N4BP3, NAALAD2, NASP, NAV3, NCBP1, NCLN, NDUFAF5, NEUROG3, NIPAL3, NLGN3, NOL10,
NR5A1, NRDE2, NRXN3, NUFIP1, OPRD1, OR1D2, OR7A10, P2RX3, PACC1, PAPOLG, PCDHA2, PCDHA6, PCDHGA11, PCDHGC3, PDGFRA, PDIA4, PDX1, PDZD7, PGAP3, PHLPP2, PIP4K2B, PLA2R1, PLAGL2, PLCE1, PLCL1,
PMCHL1, PPP2CB, PRKAR1B, PRRC2B, PSMD5, PTGIS, PTPN1, PTPRB, PURG, PVT1, PYGO1, RAB2A, RAB3GAP1, RANBP17, RANBP3, RAPSN, RARS2, REXO4, RFC3, RNF216, ROBO3, ROCK2, RORB, RPE, RRN3P1,
RXFP3, SAA3P, SCARB1, SCN7A, SDAD1, SEC63, SEMA3D, SENP6, SIM2, SIRT2, SIRT6, SLC22A13, SLC6A9, SLITRK2, SMAD6, SMC2, SNAPC4, SNTG2, SOX4, SP3P, SPATA2, SPATA6L, SRPK3, STARD3, STRN4,
SUPT20H, SUPT7L, SYCE1L, TACR1, TAF1C, TBC1D22B, TBX1, TCF20, TCF3, TCOF1, TCP1, TEK, TFDP1, THAP4, THRB, TIGD6, TIMM22, TNKS, TNMD, TOP3A, TRAV8-3, TRIM10, TRMT44, TSKS, TTLL5,
TTPAL, TTTY2, UBAP2L, UNC93A, URB1, USP22, USP49, USP53, VAV2, VPS53, WASF3, WDR77, ZBTB33, ZFP2, ZFP37, ZIC4, ZNF197, ZNF362, ZNF484, ZNF510, ZNF667, ZNF668, ZNF696, ZNF711, ZXDB

Down-regulated or lower (300):
FAM66D, RASGRF1, IKBKB, H2AC17, ADCYAP1R1, MTHFR, FN3K, SLC38A3, CYLC2, EMC3, AGPAT3, EMX1, KCNJ9, DIAPH2-AS1, INKA2, CPN1, PFN1, SLC6A6, PHF1, FAM182B, GRM2, FOXA2, RPL7A, MAPKAPK5-AS1, EFR3B,
STAM2, ZNF528, GPR75, NDUFB7, TUBB6, ST3GAL2, BLTP3B, SEC14L3, SLC11A1, GRIN2B, IFNA2, EEF1A1, PIN1P1, COLEC10, MOGAT2, MADD, ADCY10, HTR6, SEC22A, SEC14L4, RAB27B, HOXA6, ZNF280B, RPL27, RGSL1,
PLSCR2, XYLB, RECQL5, H2AC18, CLK2, CD101, INSL6, CYP2C9, IFNB1, VAPB, ZBTB48, SERGEF, BRAF, CYP4A11, RPS10, H4C2, RPL39, MORC3, AMELY, ENOX2, POMGNT1, SPACA1, HDAC6, ADAM18, DMRT1,
HUWE1, PTPRJ, PHEX, OR2J3, AKAP6, HMGXB4, NCAPH2, KIR2DS3, SOCS7, CYP3A43, STRADA, RBMY2FP, PKD2L1, RRAGA, NPY2R, KCNJ4, KCNV2, CHRNA4, SPAG7, OR11A1, VPS11, RPS19, H4C1, RPS18, GADD45GIP1,
TRIP11, IMPG2, RPA1, LOC400084, NAA11, CRHR2, PPP1R37, RPL21, FAM204A, MAGEC2, RPS6, NEUROD4, LIN7B, RPLP0, RPS13, RPS16, RBBP9, ADRB1, ARHGAP24, FLJ11292, SLC25A30, RPS15, AKIRIN2-AS1, PPIA, MAPK8IP1,
RPS4Y1, WNT3, DRG1, CTNNA3, RPS27, ADAM5, CYP2A7P1, SYN3, XIAP, KCNC3, HRH4, OCLM, GPLD1, RPL41, PSG1, GIT2, FAM131A, CETN1, RPL18, LOC647070, IL1RAPL2, H4C6, ARHGEF12, IFT122, OLAH,
RUFY3, TMEM134, FOXJ3, ARNT, LPGAT1, HAO1, RPS23, TRMT9B, HMGCL, AP5S1, USP2, MASP2, ILK, MRNIP, RPS4X, YIPF2, RPS2P45, PADI4, CCL16, SLC5A7, KIR2DL1, OR1E1, CZIB, BCL2L11, DHPS,
SLCO1B1, KRT84, SLCO1A2, EMC9, CCNH, RPS24, RNF5, MTNR1B, CHRNB3, RPS12, SIGLEC7, POLDIP3, ZBTB25, PPIAL4A, ZNF221, HAAO, PIGO, SSX7, RPS29, LRRC37BP1, NPPC, LAMTOR5, AMBN, TCL6, KLHL11,
CCT8L2, NDUFAF1, KCNQ2, VAMP4, TAS2R4, FOXE3, BAIAP3, GPN2, MMP20, TMEM209, CFL1, PPARA, ZNF143, IFT25, NTN3, GPR32, ITGB3, ZNF34, ALDOC, TMEM53, GAPDH, ACSM5, TLK2, TSPY1, RPL32,
TRBV10-2, FCGR1A, SCN2B, RPL23A, RPL10, RPL30, LONRF3, OCEL1, TBX19, FCAR, PHAF1, TAFAZZIN, ZNF816, CAST, ULK4, GSTCD, E4F1, ZXDC, EZH1, TPT1, CYP7B1, FAM3A, OR12D3, G6PC2, OTUD7B,
GSN-AS1, ADAM20, RGS9, F2RL3, ZFPL1, CCDC85B, LLPH, CYP4A22, CATSPERG, RPL19, RPS3A, RNF185, ACRV1, NUDT7, ATF7IP, TCEA2, SLC27A5, TADA3, FSCN3, DYRK1A, SAGE1, DCC, PDE11A, HCN2, AP4S1,
PHKA2, CCDC82, KLF8, NUCB2, TFIP11, HS3ST3B1, C5AR2, CSTF1, CNGB3, NYX, OR10C1, S100A6, IFNA7, KIR3DX1, ARL6IP4, TMSB10, LPAL2, ABCB11, FBXL15, HSD17B11, OR10H2, GMEB1, NR6A1, MPI, OR10J1

Gene list: PBK knockdown 96h A375
